LJP006 HT29 24H-JW-7-24-1-1.11
Homo sapiens, Enrichr library LINCS L1000 Chem Pert

Set type: genes differentially expressed after treatment with a drug or compound
Resource: https://clue.io/

Up-regulated or higher (77):
ADIRF, AHR, AKR1C1, AKR1C2, AKR1C3, ALDH1A2, ALOX5, ALOX5AP, AMIGO2, APOD, APOL1, AQP3, AZGP1, CD44, CD55, CLEC3B, CTSG, CX3CR1, CYP1B1, CYP3A5, DMAC2L, DPYD, DUSP6, EEF1A2, EMX2,
F13A1, FCGBP, FIS1, GSAP, HLA-B, HLA-E, HLA-F, HLA-G, HNMT, IGF1, IGFBP2, IGL, IRS2, ITGB4, KCTD12, LCN2, LGALS3, LGALS3BP, LMO2, MAFF, MAN1A1, MAOA, MBNL2, MFAP5, MNDA,
MSLN, MVP, NEFL, NT5E, PAPSS2, PLA2G2A, PLBD1, PSMB8, PSMB9, QPCT, RNASE1, RTN1, SCGB2A1, SEL1L3, SELENOP, SLC16A7, SLC38A2, SNCA, SPINK1, SST, SYNGR3, SYT1, TACSTD2, TCF4, TNFSF10,
VNN1, WT1

Down-regulated or lower (23):
- GNAI1 (G protein subunit alpha i1)
- SCD (stearoyl-CoA desaturase)
- IGHM (immunoglobulin heavy constant mu)
- DDIT4 (DNA damage inducible transcript 4)
- IL6ST (interleukin 6 cytokine family signal transducer)
- ROBO1 (roundabout guidance receptor 1)
- NIBAN1 (niban apoptosis regulator 1)
- ACSL3 (acyl-CoA synthetase long chain family member 3)
- DSC2 (desmocollin 2)
- ALDH1A3 (aldehyde dehydrogenase 1 family member A3)
- GREM1 (gremlin 1, DAN family BMP antagonist)
- CDKN2A (cyclin dependent kinase inhibitor 2A)
- SNX11 (sorting nexin 11)
- ATF5 (activating transcription factor 5)
- MMP12 (matrix metallopeptidase 12)
- ANXA6 (annexin A6)
- TCIM (transcriptional and immune response regulator)
- PROM1 (prominin 1)
- FABP5 (fatty acid binding protein 5)
- CCNF (cyclin F)
- SLC5A6 (solute carrier family 5 member 6)
- ACLY (ATP citrate lyase)
- MLLT11 (MLLT11 transcription factor 7 cofactor)
